# ER-27319

Organism: Homo sapiens
Source: Enrichr library LINCS L1000 Chem Pert Consensus Sigs
Set type: genes differentially expressed after treatment with a drug or compound
Resource: https://maayanlab.cloud/sigcom-lincs/#/Download

Up-regulated or higher (246):
ABCC4, ABCC5, ACAA2, ACADM, ACKR3, ACOT13, ACYP2, ADA2, ADD3, ADGRF5, ADI1, ADIPOR1, AEBP1, AGPAT1, AHSP, AIDA, ALAS2, ALDH5A1, ANGPTL2, ANXA11, APLP2, APOLD1, AQP1, ARL3, ARPC1A,
ASPN, ATP10B, ATRAID, BAG6, BCAP31, BCHE, BLNK, BPGM, BSG, C1QTNF3, CA2, CAP2, CAPG, CARHSP1, CAV2, CD38, CDH1, CDH6, CDKN2A, CEP70, CETN2, CFB, CHPF, CLIC1, CLIC3,
CNPY3, COCH, COL10A1, COL11A1, COL18A1, COL1A2, COL3A1, COL5A2, COL6A2, COL6A3, COMP, COX5B, COXFA4L2, CRISPLD2, CRLF1, CSNK2B, CSRP2, CTSV, CTSZ, CXCR4, CYBA, CYCS, DDOST, DECR1, DKK2,
DOK5, ECM1, EFHD1, EGFL6, EHMT2, EIF2AK1, EIF2S3, EIF4G3, EIF5A, ENPEP, ENPP1, ERP44, FABP5, FAP, FBN1, FBN2, FGFR3, FOXF1, FOXO4, FSTL1, FZD6, GAA, GALNT12, GALNT2, GAMT,
GGH, GHITM, GLO1, GLT8D2, GM2A, GNAS, GNG10, GPC4, GPM6A, GPR37, GRB14, GUK1, HBB, HBD, HMGN4, HMGN5, HSD17B4, HSD17B6, IFI6, IFITM1, IFITM2, IFITM3, IFRD2, IGFBP2, IGFBP3,
IGFBP5, IL7R, INA, ISG15, ISYNA1, ITFG1, ITGA4, ITGB5, ITM2C, LAGE3, LANCL1, LEF1, LRRC17, LTA4H, LXN, LYPLA1, MDFIC, METTL5, MFAP2, MLF1, MN1, MPP1, MXI1, MXRA5, MYCBP,
MYL6B, NDUFA7, NENF, NETO2, NID2, NINL, NMU, NOTCH3, NPR3, NQO2, NR2F1, NREP, NTS, NUTF2, OARD1, PCK1, PCOLCE, PCYOX1, PERP, PIGK, PLA2G2A, PLAC8, PLAT, PLBD1, PLVAP,
POLR2J, POSTN, PPP1R3C, PRDX2, PRKAR2B, PSIP1, PSMB9, RANBP9, RARRES2, RBP1, RCAN1, RCN3, REEP5, RER1, RIDA, RNF130, RNF5, ROBO1, RPA3, RPL26L1, SCG2, SCP2, SDS, SELENBP1, SELENOW,
SEMA3C, SERPINE2, SERPING1, SH3BGRL, SH3BGRL3, SIRT5, SLC14A1, SLC1A1, SLC2A4RG, SLC4A1, SLC4A4, SNX10, SORD, SPARC, STC1, TAF9B, TAPBP, TCTN1, TCTN3, TECR, TFPI, TGFB1, THBS2, THY1, TM7SF2,
TMED9, TMEM14B, TMEM158, TMEM230, TMEM38B, TMEM45A, TMSB15A, TNFAIP6, TNNT1, TPGS2, TSPAN13, TSPAN3, TSPAN4, TSPAN7, TUSC3, VAMP7, VCAN, VDAC1, VPS52, VWA8, ZSCAN18

Down-regulated or lower (247):
ABCF3, ABL1, ADNP, ADO, AKAP12, ALDH1A1, ANK2, APEX1, ARF6, ARFGEF1, ARHGEF2, ARHGEF3, ARID4B, ARL4A, ARMCX3, ARPP19, BAG5, BASP1, BLCAP, BMP4, BTG1, C2CD5, CANT1, CCL17, CCN3,
CCNA2, CCNF, CDC25A, CDC25B, CDC42EP3, CDC42EP4, CDS2, CEBPB, CEBPZ, CELF1, CHD1, CHD8, CHERP, CHIC2, CHORDC1, CHST2, CHTOP, CKS2, CLP1, CLTA, CREBBP, CRK, CSRP1, CSTF2T, CX3CR1,
DCP1A, DDIT3, DDIT4, DDX39A, DHRS2, DKK1, DNAJA1, DNAJB1, DPP8, DUSP4, DUSP5, EDRF1, EGR2, EIF2AK3, EIF4ENIF1, EIF5, ENO2, FADD, FAIM2, FAM53C, FASTKD5, FBL, FBXL14, FCGBP, FEM1B,
FEM1C, FHL2, FNTA, FOSL1, FOXJ3, FOXO1, FOXO3, GABPB1, GABRP, GAREM1, GDI2, GEMIN4, GGA3, GRWD1, GSPT2, HMOX1, HNMT, HOXA5, HSPA1A, HSPA8, HSPH1, IER2, IER3, IER5, IL1R2,
IL6R, IMP3, ISG20, ISG20L2, JCHAIN, JMJD6, KANSL2, KAT6A, KCTD12, KDM6A, KIF2A, KIF5C, KIN, KPNA2, KRT14, KRT7, KRT81, LHFPL2, LIPG, LRIG1, LTF, MAFF, MAPK6, MARCKS, MCL1,
MED17, MED23, MELK, MID1IP1, MRM3, MRPL9, MRPS2, MSANTD2, MSH6, MTF2, MYC, NAV2, NCAM1, NCK1, NDE1, NET1, NFKBIA, NGDN, NOL11, NOP2, NOP56, NRBF2, NRIP1, NRN1, NTRK2,
NUP50, NUP62, NUP85, NXT1, PANK2, PARP2, PELO, PFKP, PIAS1, PLAGL2, PLK1, PLK2, PMM2, POLDIP3, POU2AF1, PPP1R15A, PSMD12, PTX3, RAB9A, RANBP2, RBM15, RBM7, RESF1, RIN2, RLF,
RNASE1, RNF111, RNF138, RNF19B, RNF38, RNMT, RPP38, RRAGC, RRAS2, RUFY2, RUFY3, S100A6, SAP30BP, SAV1, SCAND1, SEC24B, SECISBP2L, SERPINB5, SETBP1, SETD5, SIRT1, SIX2, SLC25A44, SLC61A1, SLC7A7,
SMAD1, SNCAIP, SNRK, SNW1, SNX11, SOCS1, SORBS2, SOX9, STX3, SUCO, SUV39H1, SWAP70, TACSTD2, TAF1D, TASOR2, TBX3, TCN1, TFIP11, THUMPD1, TIMM9, TIPARP, TMEM243, TNFAIP2, TOB2, TRAPPC3,
TRIM68, TSC22D2, TSKU, TSPYL5, TUBA4A, TXLNA, UMPS, USP22, USP7, VEZF1, WEE1, WIPF2, XBP1, YTHDF1, ZBTB16, ZCCHC2, ZCCHC8, ZFP36L1, ZFP36L2, ZNF202, ZNF263, ZNF410
